Organism: Mus musculus
Source: Enrichr library HDSigDB Mouse 2021
Set type: gene signatures collected for Huntington's disease research
Resource: https://www.hdinhd.org/

Genes (33):
Ankrd37, Cldn5, Myct1, Nostrin, Rflnb, Icam2, Slc35f2, Slc16a1, Egfl7, Sox18, Ttr, Cavin2, Depp1, Kank3, Pglyrp1, Dok4, Slc19a3, Vwa1, Ptgis, Sgms1, Sigirr, Tie1, Cdkn2b, Slc16a4, Cd34,
Niban1, Prnd, Bsg, Meox1, Flt1, Madcam1, Efna1, Aplnr

Gene list: Endothelial Cell-Enriched Genes In Mouse Cortex PMID25186741
Study: PMID:25186741
